# velnacrine-4997

Organism: Homo sapiens
Source: Harmonizome dataset CMAP Signatures of Differentially Expressed Genes for Small Molecules
Set type: small molecule perturbation
Association: gene-small molecule associations by differential expression of gene following small molecule perturbation
Measurement: gene expression by microarray

Increased expression (99):
GRM4, COL16A1, MAST3, NF1, ICA1, PIP5K1A, RBBP9, ACBD4, CASP10, PSG4, POU2F3, TBKBP1, SMG7, SRRM2, BAX, PRSS53, ZBTB33, ITIH2, CANX, SH3TC1, KLHL22, PRKAR1B, LOC284244, PPP3R1, RIF1,
BAIAP3, PDE6B, NDST1, IL2, MTHFR, CYP4F8, NCKAP1, OCLM, YTHDC2, HIPK3, IFT27, EML2, SERGEF, ADAP2, UCHL1, WNT16, DST, COL19A1, TIMP3, PCDH9, PEX16, HERC3, CLEC3B, DICER1, ASPH,
SLA, CUL7, DUSP13B, LIFR, PDCD2, OGA, VPS13B, UTP18, CAPN9, TUBA3C, LTBP4, EMSY, MON2, HIRA, PTPN21, RAD23B, RSPH14, F2RL2, CASP1, DLX2, KLK1, KANSL1L, ANKRD2, TGM2, LRRFIP1,
MEAK7, MRPL41, NEAT1, FLJ11292, SPINK4, PCK1, H4C6, TMPRSS2, HLA-DPA1, SEC23A, SLC25A37, CLTC, STC1, ACVR1B, MAPK8IP2, TBC1D5, RNF126P1, PHF7, GM2A, SLC7A1, ING1, LAIR1, ZFP36L1, CFAP70

Decreased expression (98):
ADM LOC730101 NDE1 BCORL1 TTC33 TRAF2 NR1H2 MCC C1orf35 RASSF8 RPP14 TEDC2 GPRC5C JMJD4 MALL PIK3R2 PLEKHM2 PLA2G10 P2RY6 POLR3F EFNA3 TAF15 C14orf93 ADAM15 HS1BP3
TGFBRAP1 CHMP6 SLC35C1 MGC12488 PLD3 CA5BP1 CYP2R1 NR1H3 TRPS1 CLK3 RFTN1 C14orf132 GDI1 DOCK4 ZNF226 MVP SRPX ZNF350 AKIP1 BAGE CNPY3 INO80D FSTL3 TRMT2A KREMEN2
SLC41A3 KLC2 RAB3A COQ8A GPX2 SPANXC ZNF862 PLEKHB1 NALF2 ANKRD28 DCAF13 CHRM3 BTBD7 GRB2 NPY1R MPP3 FER DNM1 SH2D4A ITFG2 RIBC2 TLE5 MVD SPINK5 PRF1
FBXO22 NDST2 THBS3 KDM5C IDI2-AS1 USPL1 RPL23AP32 KRT86 SRD5A3 PPP1R3C SUV39H1 DLEU2 ZC3H3 CDC42SE1 SLC25A23 SLC47A1 RPL13P5 KLHDC4 NME5 RNF122 SIL1 GMPPA CIDEC
